# DRAP1

Organism: Homo sapiens
Source: Harmonizome dataset LINCS L1000 CMAP CRISPR Knockout Consensus Signatures
Set type: gene perturbation
Association: gene-gene associations by differential expression of gene A following perturbation of gene B
Measurement: gene expression by L1000 assay

DR1-associated protein 1 (negative cofactor 2 alpha). Transcriptional repression is a general mechanism for regulating transcriptional initiation in organisms ranging from yeast to humans. Accurate initiation of transcription from eukaryotic protein-encoding genes requires the assembly of a large multiprotein complex consisting of RNA polymerase II and general transcription factors such as TFIIA, TFIIB, and TFIID. DR1 is a repressor that interacts with the TATA-binding protein (TBP) of TFIID and prevents the formation of an active transcription complex by precluding the entry of TFIIA and/or TFIIB into the preinitiation complex. The protein encoded by this gene is a corepressor of transcription that interacts with DR1 to enhance DR1-mediated repression. The interaction between this corepressor and DR1 is required for corepressor function and appears to stabilize the TBP-DR1-DNA complex. [provided by RefSeq, Jul 2008] (NCBI Entrez Gene Database, 10589)

Increased expression (248):
RARRES1, S100P, LTF, TCN1, CEACAM5, SERPINF1, ST6GAL1, IGF1, NSDHL, LCN2, CSGALNACT1, SFRP1, S100A9, CCL5, KYNU, FBLN1, PLTP, MMP12, GALNT12, COL15A1, GMDS, HMG20B, SATB2, CRISPLD2, CEACAM6,
FCGR2A, VCAN, ITGB4, SERPINE2, CXCL1, BCL2A1, OLFM4, TBC1D9, CSTA, MYO5C, ACTA2, DCXR, ZNF185, AEBP1, GPX2, CNN1, CXCL8, CD14, C3, PRKAR2B, RPP38, METRN, C1S, G0S2, HSPA2,
ATP2A3, CTSZ, FAXDC2, FCER1G, GAS1, COL14A1, CD200, SORBS1, MARCKSL1, FCGR2B, IFITM3, GATAD2A, CD86, PI3, STXBP2, GNE, SLC6A8, TOX3, CDKN1B, NANS, TFF3, KLF10, CD74, TFF1, CYBA,
KRT19, ZNF423, FLOT2, MUC5B, S100A7, IRF2, MS4A6A, IFITM2, PITPNC1, TECR, LOXL1, TOR3A, BAX, NINJ1, PHYH, CETN2, DACT1, MAGEA3, PPM1D, C1R, ISG20, DHRS9, LMOD1, RPS4Y1, NARF,
CCL20, ADAP1, SRPX, GPD1L, SAT1, LGR5, EFEMP1, PLN, CDCA4, CD93, MYH11, PRR5, ZCCHC24, EPHB4, TOB1, ORC5, SAR1B, HLA-DRB1, SEPHS1, VWF, DCN, DPEP1, CSRP1, STOM, PTGER2,
MSMB, LYZ, HEPH, FA2H, PRKCA, MAN1C1, NACC2, POU2AF1, TMEM176B, CFD, DMD, EIF4A3, TNFSF13, FOXC1, PLAUR, KRT20, PROM1, TAX1BP3, DIP2C, LGALS3, SFRP4, UCKL1, TNFRSF1B, DEPTOR, SERPINB3,
TMC5, SPP1, LGALS3BP, NAT1, RARRES2, PIP5K1B, FZD5, ACSL1, TLK2, ARHGAP26, HSD11B1, INSR, PRPS2, COL6A2, TNC, MUC4, PLXNC1, CX3CR1, MLPH, FRAT2, SLC30A1, TCFL5, GREB1, BGN, PRDX4,
OPN3, SEC24A, LEFTY1, BRD4, CTSK, TNFAIP2, KLK11, COCH, LXN, MS4A4A, ELK3, KRT15, HMGB3, CHST7, IL1RN, POMZP3, MUC5AC, NR2F1, BCAS3, CTSB, EFHD2, RNF167, CD27, HNRNPA0, PID1,
AOC3, ABCA8, YTHDF1, DPYD, CEACAM1, HLA-DPA1, KLF2, LAMB1, SRGN, KCNN4, ATP6V0D1, IL33, NOSIP, MFHAS1, CXCL3, TRAF4, FXYD1, EIF2AK2, SMAD2, SPDEF, TBC1D4, LPAR6, SERPINB9, CIAPIN1, ELF3,
LIPG, EMILIN1, CHST15, DRC9, KCNN2, TGM2, GFPT2, PLPP3, MAMLD1, CNP, PNMA1, KAZN, PDZRN3, G6PD, RFK, SLC15A2, PPP2R3C, LY86, ACKR3, GLB1L2, E2F2, PRMT1, SLC6A14

Decreased expression (250):
DRAP1, CADM1, DNAJA3, MAP7, CXCL14, HOPX, PEG10, BEX3, ARHGAP29, DYNLL1, GAPDH, KLF6, PDZD2, DDX21, ZNF395, CXADR, SFTPA2, TPBG, BEX1, SPINK2, FOLR1, SFTPD, C4BPA, CA12, STC2,
DNM1L, CALML3, REEP1, TLR4, ITM2A, APLP2, SCARB2, TRAM1, UCHL1, NPIPB3, SFTPB, CHEK1, FRS2, EXOC5, ETS1, MTCL1, IFI27, SRSF1, REXO2, OBSL1, LSM5, PNMA2, GAL, LRP2, PCLAF,
PTHLH, LAMP3, NPTX2, GUSBP3, PDGFC, CLC, TM4SF1, LMO3, DSTN, CRABP1, IFI6, CREBZF, SFTPC, IGFBP2, BCAT1, RFX5, RDX, ZBTB20, ASNS, PON3, S100A10, FLRT3, NPM1, CRYAB, ADAM10,
TIMM8B, RNF24, RBM34, SIRT3, PSAT1, PPFIBP1, MYH10, PFDN4, TTC17, HSPB8, ATP10D, TRIM44, AGTR1, STIP1, BEX4, IL32, PLS3, DSG1, CACNA2D2, ADM, SRSF10, NAP1L2, TUBB2B, ELL2, TAF9B,
HEATR1, LYPD1, TMEM230, ADGRF5, BMP2, TTN, MYBL1, DDX10, TACSTD2, SWAP70, RBM4, PGC, WT1, CLNS1A, MARK1, ELANE, NPR3, SPRED2, TCEAL9, ZBED5, LOXL2, CIT, STK32B, TNFRSF21, TNNC1,
UTRN, HIPK3, PRNP, TGFBR2, SYT1, CCL14, POSTN, BANK1, RTN2, ENPP1, STK17A, FBXW12, TENT5A, LDOC1, ATP5MG, ZNRD2, ENSA, CYP2J2, ATP8B1, RBPMS, RABEP1, ASXL1, PECR, EXPH5, MYO1B,
RNF128, KLK5, WSB1, ST6GALNAC5, MAPK1, GMFG, DSC1, MOCS2, MX1, XIC, CLEC3B, SGCB, TFAP2C, ADAM17, SLC38A1, HSPA5, KRT7, IGSF3, SLC34A2, MLLT3, SLC17A5, GTF2H2B, SEZ6L2, PHC3, ZNF302,
PLAAT3, TMEM204, ZNF160, PLIN2, EEF1E1, LIMA1, BFAR, PRG2, MPHOSPH8, MAP2, NDUFB1, ITGA3, TOX, BTG3, BANF1, SMYD2, FCER1A, NKX2-1, DKK3, CHAC1, ANXA10, FGFR1, MPO, CNN3, TACC1,
NCAPG, LCP1, RNF19A, NEDD4, TFRC, CSRP3, SLC75A1, USP47, SCAF4, CELF1, IFI44L, TRIB3, TRMT2B, PHIP, SASH1, PAWR, GNA13, DKK2, MS4A3, H2AZ2, RNFT1, EIF3M, SS18, SNAP29, UBA6,
APLP1, SNAPC3, NEAT1, RAB1A, IFI44, SHCBP1, KCNK3, PSMC3, MARCHF6, DERA, ZSCAN18, GGCX, CLEC2B, DOCK9, POLDIP2, NUCB2, SH3BGRL3, GTF2I, TMEM258, CD151, CEP57, ABCA3, TNIK, ADK, NLRP2

Link: https://ncbi.nlm.nih.gov/gene/10589
